CPC015 A549 24H-piroxicam-10.0
Homo sapiens, Enrichr library LINCS L1000 Chem Pert

Set type: genes differentially expressed after treatment with a drug or compound
Resource: https://clue.io/

Up-regulated or higher (46):
- AK2 (adenylate kinase 2)
- AKR1C1 (aldo-keto reductase family 1 member C1)
- APEH (acylaminoacyl-peptide hydrolase)
- APOOL (apolipoprotein O like)
- ARHGAP35 (Rho GTPase activating protein 35)
- ATP8B2 (ATPase phospholipid transporting 8B2)
- ATRX (ATRX chromatin remodeler)
- ATXN7L1 (ataxin 7 like 1)
- BABAM2 (BRISC and BRCA1 A complex member 2)
- BCL6 (BCL6 transcription repressor)
- BLVRA (biliverdin reductase A)
- CALM1 (calmodulin 1)
- CASP10 (caspase 10)
- CAST (calpastatin)
- CD6 (CD6 molecule)
- CDC42 (cell division cycle 42)
- CLN5 (CLN5 lysosomal BMP synthase)
- CPNE6 (copine 6)
- CTBP2 (C-terminal binding protein 2)
- CTRB2 (chymotrypsinogen B2)
- DMAC2 (distal membrane arm assembly component 2)
- DNPH1 (2'-deoxynucleoside 5'-phosphate N-hydrolase 1)
- DPY19L2P2 (DPY19L2 pseudogene 2)
- DSC3 (desmocollin 3)
- EPB41L1 (erythrocyte membrane protein band 4.1 like 1)
- EPHB2 (EPH receptor B2)
- FAM149B1 (family with sequence similarity 149 member B1)
- FAM234B (family with sequence similarity 234 member B)
- FASTKD1 (FASTK mitochondrial RNA regulator 1)
- FBXO11 (F-box protein 11)
- GATA3 (GATA binding protein 3)
- HCG4B (HLA complex group 4B)
- IER3 (immediate early response 3)
- IFNA2 (interferon alpha 2)
- KNOP1 (lysine rich nucleolar protein 1)
- LOX (lysyl oxidase)
- MBNL1 (muscleblind like splicing regulator 1)
- NHLRC2 (NHL repeat containing 2)
- OTOF (otoferlin)
- PTPRC (protein tyrosine phosphatase receptor type C)
- SEC61A2 (SEC61 translocon subunit alpha 2)
- SNTB2 (syntrophin beta 2)
- UTP25 (UTP25 small subunit processome component)
- ZNF783 (zinc finger protein 783)
- ZNHIT2 (zinc finger HIT-type containing 2)
- ZNHIT6 (zinc finger HIT-type containing 6)

Down-regulated or lower (63):
PPID, AKT3, KLHL9, BIN3, ABCF2, ACAA2, PRKCI, APOC1, IMPG1, IPO7, NRXN2, YIPF1, PRAMEF11, HK1, AGPAT5, FBXO9, TAF6, CYP4A11, NPAS2, CTSB, PSMD10, GCLC, KCNA6, LGALS8, AARS1,
COPZ1, ATP6V0E1, MLEC, CHD5, PPFIBP2, ACSBG1, GATA2, JAG2, WNT7A, PRPF4, UBE3C, ITGB1BP1, TES, ABHD6, FRZB, AKTIP, CSF2RA, SNHG20, ASAP2, ARID4B, REEP4, PKLR, CDC23, IL22RA1, GINS3,
FDFT1, ITCH, RAC2, WASHC4, MYO10, DNAI2, IGF1R, RELB, DPYD, FSD1, AGRN, CCHCR1, DCAF11
